Gene set: AD-00-ZK94_0.1uM
Species: Homo sapiens
Database: Harmonizome dataset NIBR DRUG-seq U2OS MoA Box Gene Expression Profiles
Description: Dose=0.1uM, 3-[(2,4-Dichlorophenyl)methylsulfanyl]-1,6-dimethylpyridazino[4,5-e][1,3,4]thiadiazin-5-one targeting GPR65 (Novartis, 2801217)
Link: https://pubchem.ncbi.nlm.nih.gov/compound/2801217
Set type: drug perturbation
Association: gene-drug perturbation associations by differential expression of gene following drug perturbation
Measurement: gene expression by RNA-seq

Increased expression (1):
APRT
